# myotonic dystrophy type 1 DOID-11722 human GSE7177 sample 1054

Organism: Homo sapiens
Source: Enrichr library Disease Perturbations from GEO
Set type: genes differentially expressed in disease samples or models against controls
Resource: http://www.ncbi.nlm.nih.gov/geo/

Up-regulated or higher (262):
ACOT9, ACTG1, ADAMTS1, ADI1, AKR1B1, ALDH2, ALDH9A1, ALDOA, ANXA2, ANXA5, AP1S2, ARF4, ARMCX1, ARMCX3, ARMCX6, ATP5F1B, ATP6AP2, BAMBI, BASP1, BCAP31, BEX1, BEX3, BNIP3, C1orf122, CACNA2D1,
CALM2, CAVIN3, CCDC80, CD81, CDIPT, CDK2AP1, CEBPB, CFL1, CKAP4, CLDN11, COL1A2, COL3A1, COL5A1, COX5A, COX7B, CRABP2, CSRP1, CTSB, CUTA, CXCL12, CYP1B1, DCN, DDX3X, DIO2, DKK1,
DNASE1L1, DPYSL2, DYNLT3, EEF1A1, EGFL6, EIF1AX, EIF2S3, EIF3CL, ENO1, EOLA1, EOLA2, EPRS1, ESD, F3, FGF7, FHL1, FLNA, FLRT3, FTH1P5, FTL, GBE1, GDI1, GFPT2, GLA, GNG10,
GNG5, GPRC5A, GPX4, GSTO1, HCCS, HEG1, HIF1A, HINT1, HNRNPA3, HOXC6, HPRT1, HSD17B10, HTATSF1, HTRA1, HUWE1, IL13RA1, IL1R1, IL6ST, INA, INPP5F, JTB, KRT18, KRT19, KRT8, KRTAP2-3,
LAMP1, LAMP2, LDHA, LDOC1, LGALS1, LGALS3, LITAF, LOC100505937, LOC100507328, LOC100508591, LOX, LUM, LXN, MAGED1, MAGT1, MALAT1, MAN1A1, MAN2A1, MCTS1, MEIS2, MEST, MFSD1, MGARP, MID1, MIR22HG,
MME, MMGT1, MORC4, MORF4L2, MOSPD1, MSN, MT-ND2, MT-ND3, MT-ND4, MT-ND6, MT1H, MT2A, MTCH1, MXRA5, MYBL1, MYL9, NAA10, NAP1L3, NBDY, NCOA4, NDUFA1, NDUFB11, NFKBIZ, NID2, NNMT,
NPNT, NR2F1, NXN, OGFRL1, OLA1, P4HA2, P4HB, PABPC3, PABPC4L, PAM, PAPSS2, PDGFRA, PDHA1, PDLIM1, PGAM1, PGK1, PGM1, PGRMC1, PGRMC2, PIN4, PKM, PLOD2, PPIC, PPP3CA, PRAG1,
PRDX4, PRNP, PSAP, PSMD10, PTTG1IP, PTX3, RAB27B, RAB31, RAB5IF, RAP2C, RBBP7, RCN1, RHOBTB3, RPL10, RPL10A, RPL21, RPL27, RPL30, RPL32, RPL36A, RPL37A, RPL39, RPL41, RPLP1, RPN2,
RPS14P3, RPS18, RPS28, RPS29, RPS4X, RPS6, RRM2, RTL8C, S100A10, SAT1, SDC4, SEC11A, SERPINE2, SFRP1, SH3BGRL, SH3KBP1, SLC10A3, SLC12A8, SLC25A5, SMS, SNX3, SPARC, SPCS1, SRPX, SSR4,
STAG2, STARD7, STK26, STMN2, SYAP1, TAX1BP3, TBCA, TCEAL3, TCEAL4, TCEAL9, TFPI2, TFRC, TIMP1, TMBIM4, TMEM200A, TOMM5, TPM4, TPT1, TSPAN6, TUBA1A, TUBA1C, TUBA4A, TXN, TXNDC5, UBA1,
UBB, UBE2A, UBQLN2, UQCR11, UQCRQ, USP9X, VAMP7, VBP1, YBX1, YWHAB, YWHAE, YWHAQ

Down-regulated or lower (337):
RASA1, CHCHD2, DYNC1I2, SERPINH1, RSL24D1, RPS17, UQCRC2, ENOPH1, SNHG8, CCT2, HSPA8, TMSB10, DDX21, HSP90AB1, CCT8, TDP2, HNRNPH3, RPL14, EEF1B2, PLP2, RPL36AL, DSTN, CCT6A, RAN, IMPA1,
HNRNPA2B1, FBN1, DEK, PMAIP1, SERINC1, SPCS2P4, SNHG1, RCAN1, ATAD1, ADAM9, PSMC1, CLIC1, GDI2, HNRNPK, ILF2, NACA, RPS26, SRGN, PSMA4, YWHAG, SRP14, SMIM15, CCN2, PPIB, EIF4A2,
TMED9, NAA20, TRIM22, HLA-B, ACTN1, TPM1, MT-CO1, ARSJ, RAB6A, HSPA5, COL4A1, CLIC4, LDHB, TVP23B, SERPINE1, RBX1, KARS1, LAPTM4A, PRDX6, IPO7, TCEA1, COL5A2, RAI14, RAP1B, ATF4,
GGCT, DSP, IARS1, OSTC, VGLL3, RPL13A, CAV1, PNMA8A, PDIA6, OAZ1, DDIT4, PPME1, PKIB, FBL, SNHG6, SEC13, GNG12, SDC2, DDX39B, DUSP1, TMEM50A, PSMC6, CTNNA1, YWHAZ, SEPTIN11,
RPL22L1, INTS13, PFDN2, MOB1B, DNAJA1, RPS8, RPS4Y1, CYTOR, UAP1, PSMB5, RPS25, RPL27A, DAD1, ELK3, HNRNPA1, SMNDC1, MORF4L1, RPL8, RPL4, COMMD8, CCN1, TOMM20, NAA50, ARPC2, RPS13,
ITGB1, FNBP1L, CYFIP1, BTF3, SRP54, MT-CO2, DYNLL1, UGDH, HAPLN1, RRM2B, MMP1, CRIM1, SEPTIN10, RPS3, SRI, AMMECR1L, NARS1, HSP90AA1, ADH5, SNRPD3, PAPPA, SLC3A2, NME1, ZNF217, TXNIP,
MAPK6, TAGLN, LOXL2, ADM, LUZP6, MARS1, DSG2, HERPUD1, BDNF, CAP2, GLO1, NCKAP1, ACTB, EIF1AY, RPS9, NEXN, EIF4H, AMIGO2, GREM1, GDF15, UBA2, PPP1R12A, WNT5A, VIM, RPS3A,
EIF3L, KITLG, HSPB1, MTHFD2, SEC23A, GABARAPL2, TPM2, AKAP12, NONO, PSMA1, HAT1, RPL6, EEF2, RPS27L, PXDN, MICAL2, LAMC1, PTGES3, SEC31B, PSMD8, NET1, ACTG2, PRRX1, WLS, CSDE1,
IGFBP5, COL8A1, CAV2, HSPA13, SRP9, AEBP1, INHBA, COL6A2, COPS2, COL11A1, RPL29, H3-3B, TUBB6, SSR3, CCT7, NPM1, SOD1, DDX1, SGK1, XPOT, SACS, IER3, AP3S1, OXTR, SCHIP1,
ANP32B, RPL3, DLC1, PPP2CB, FAT1, TNFRSF10D, CORO1C, RABGGTB, UQCRH, VCAM1, UBC, TIPARP, FRMD6, RPL11, TERF2IP, ETS1, EIF4A1, TRHDE, HNRNPC, THBS2, B2M, SNAI2, IGFBP3, SMURF2, RPL35,
TUBB, CHSY1, APEX1, DPM1, RPL23, CDC123, EDIL3, ACTR10, FHL2, SULF1, EIF3F, CEP170, TAGLN2, RPL28, COL4A2, CCT3, EIF3D, RPL34, RBM4, MYL12B, NSA2, ANLN, EIF3M, WARS1, LOXL1-AS1,
GLIPR1, RPS15, ID3, SET, RPS24, POSTN, CBX1, RHOA, HMCN1, RAB23, RBM24, CDKN1B, MICB, FSTL1, EEF1G, MYL6, PFDN5, ACTR2, COL6A3, POLR2B, GNL3, SSR2, ATP10D, SCRN1, RPS11,
RPL13AP6, TSPAN13, RPL17, CD274, AARS1, MACIR, FERMT2, RPLP0P6, ARPC3, PDGFC, BZW1, GADD45A, PTMA, KIF5B, RPL12, RPS23, UBA3, MOB4, RACK1, VCL, ASNS, NTN4, TMEM123, RNF11, FBN2,
IGFBP7, UQCRC1, RPL24, MAP3K20, GJA1, CETN3, TUBB2B, PSAT1, MORF4, RND3, DDX3Y, ATP5PB

Study: GSE7177
